Organism: Homo sapiens
Source: Enrichr library LINCS L1000 Chem Pert
Set type: genes differentially expressed after treatment with a drug or compound
Resource: https://clue.io/

Up-regulated or higher (65):
- GCAT (glycine C-acetyltransferase)
- PRPF40A (pre-mRNA processing factor 40A)
- H2BC8 (H2B clustered histone 8)
- DTL (denticleless E3 ubiquitin protein ligase adapter)
- DKK3 (dickkopf Wnt signaling pathway inhibitor 3)
- ABR (ABR activator of RhoGEF and GTPase)
- CD80 (CD80 molecule)
- NPRL2 (NPR2 like, GATOR1 complex subunit)
- CLPX (caseinolytic mitochondrial matrix peptidase chaperone subunit X)
- KIR3DL1 (killer cell immunoglobulin like receptor, three Ig domains and long cytoplasmic tail 1)
- CDH3 (cadherin 3)
- KLHL26 (kelch like family member 26)
- CACNA1D (calcium voltage-gated channel subunit alpha1 D)
- CAPRIN1 (cell cycle associated protein 1)
- ATF2 (activating transcription factor 2)
- PID1 (phosphotyrosine interaction domain containing 1)
- AMZ2 (archaelysin family metallopeptidase 2)
- ABI2 (abl interactor 2)
- PPP2R5D (protein phosphatase 2 regulatory subunit B'delta)
- ADCY2 (adenylate cyclase 2)
- ATP11B (ATPase phospholipid transporting 11B (putative))
- CCL25 (C-C motif chemokine ligand 25)
- CIZ1 (CDKN1A interacting zinc finger protein 1)
- OR10J1 (olfactory receptor family 10 subfamily J member 1)
- PHGDH (phosphoglycerate dehydrogenase)
- DHRS12 (dehydrogenase/reductase 12)
- ADGRE5 (adhesion G protein-coupled receptor E5)
- APEH (acylaminoacyl-peptide hydrolase)
- C5 (complement C5)
- ACTB (actin beta)
- ANGPT2 (angiopoietin 2)
- CD33 (CD33 molecule)
- DECR2 (2,4-dienoyl-CoA reductase 2)
- NOTCH1 (notch receptor 1)
- PLPBP (pyridoxal phosphate binding protein)
- MYO9B (myosin IXB)
- ASRGL1 (asparaginase and isoaspartyl peptidase 1)
- CDH6 (cadherin 6)
- NOSIP (nitric oxide synthase interacting protein)
- CCL18 (C-C motif chemokine ligand 18)
- ALMS1 (ALMS1 centrosome and basal body associated protein)
- CDC40 (cell division cycle 40)
- ZSCAN5A (zinc finger and SCAN domain containing 5A)
- ARHGEF6 (Rac/Cdc42 guanine nucleotide exchange factor 6)
- SMYD3 (SET and MYND domain containing 3)
- NAXD (NAD(P)HX dehydratase)
- IFT122 (intraflagellar transport 122)
- NPAS2 (neuronal PAS domain protein 2)
- ZNF768 (zinc finger protein 768)
- MEAK7 (MTOR associated protein MEAK7)
- IL6ST (interleukin 6 cytokine family signal transducer)
- ITGA8 (integrin subunit alpha 8)
- PEX1 (peroxisomal biogenesis factor 1)
- TRIM13 (tripartite motif containing 13)
- GYS1 (glycogen synthase 1)
- CLTA (clathrin light chain A)
- ARFGAP1 (ARF GTPase activating protein 1)
- HLF (HLF transcription factor, PAR bZIP family member)
- ADH5 (alcohol dehydrogenase 5 (class III), chi polypeptide)
- FUT1 (fucosyltransferase 1 (H blood group))
- ANKRD12 (ankyrin repeat domain 12)
- ABCD3 (ATP binding cassette subfamily D member 3)
- KIAA0753 (KIAA0753)
- TGFB3 (transforming growth factor beta 3)
- PYCR3 (pyrroline-5-carboxylate reductase 3)

Down-regulated or lower (41):
AAK1, ABCF3, ACTR5, ADRA1A, AGXT, AHCYL2, ALDH6A1, ANO10, APRT, ARHGAP15, ATF7IP, ATP8B4, BBS4, BCL2, BMP3, CD86, CD8A, CDK16, CTBS, DNAI1, DNTTIP2, DRAM1, EIF4B, F7, GART,
GPLD1, IL16, KRTAP9-9, LHX1, LPGAT1, NIPSNAP1, NOP14-AS1, NRF1, NUDT21, PAPPA2, PMS2P5, RTF1, SPDL1, TNFRSF11B, WASF3, WASHC3

Gene list: CPC006 THP1 6H-BRD-K45399554-10.0
